Organism: Homo sapiens
Source: Enrichr library RNAseq Automatic GEO Signatures Human
Set type: genes differentially expressed between conditions of a GEO RNA-seq study

Up-regulated or higher (250):
SCUBE1, KDM3A, WIPF1, PAM, GREB1L, GTF2IP4, STAT3, TMEM169, GARRE1, BCL2L1, CCR2, CAMK2G, AC013444.1, ATP2B4, PNRC1, GMFG, RB1, SCPEP1, IRF1, LAPTM5, ITGA4, WDFY1, PIK3IP1, TMEM200A, PPP2R5C,
APAF1, PTPN22, EVI2B, TSC22D3, EGLN1, TRAC, CCPG1, MARF1, MSI2, IZUMO4, KLHL24, ARHGAP18, LGALS3, ZFYVE1, TPRG1L, NIPA1, SLC7A7, AMPD3, NDFIP1, AAK1, ANTXR2, RNF103, H4C8, TXNIP, LDB1,
LEPROT, ARL15, DEPP1, ANKRD13A, CASP4, FAM30B, SOX4, ACAP2, S100A4, CTLA4, ST3GAL5, TSPAN33, STYX, CHST15, SDAD1P1, NMRK1, CNOT8, CLEC2B, SELPLG, FIG4, RASGRP3, TRIM69, KLHL4, CARINH, CCR5,
ATXN1, PLAAT2, GPR15, BTG2, TMED5, SLC25A20, SCARB2, BMF, VAMP3, NLRC3, JAK1, KIF4B, LAMP1, LRRC32, ATP6V1G1, SLC2A1, CD53, KCTD7, KMT5B, RUNX1, KCNA2, LGALS9C, NAA40, RESF1, SIDT1,
PERP, CCDC186, SNX18, PGK1, SYNE1, ADAM10, FXYD2, CYBRD1, LCP2, PLAU, ATF7IP2, ARL6IP1, CASP10, ABAT, CLTC, SLA, FGFR3, TRAM2, ELK3, OASL, YPEL5, GLG1, H3C6, APOBEC3C, ZBP1,
TRANK1, CMTM8, SLC14A1, LAPTM4A, ATP7A, CLMN, DNMT3B, ZSWIM6, AHNAK, RPS27L, APH1B, PBXIP1, EVPLL, WDR26, PDE7A, SP140L, MYO1F, GABARAPL1, PIM2, OTUD1, GPR55, IRF9, F2R, PLEKHA2, FZD6,
BNIP3, SERTAD2, OAS2, RAB37, FOXN3, GPR68, FAM169A, CASP8, GBP3, SLC12A6, PIK3CG, NUGGC, GNS, NPC2, ZNF654, ZFAND6, TC2N, IGHV6-1, INPP4A, BAMBI, INPP5D, GIT2, EMP2, SYT11, PTPN13,
SMAD3, PTEN, FAM30C, ARRDC3, UCP2, ZNF75D, ITM2A, HGSNAT, CCNG2, SNAPC3, CD96, COX20, TNFRSF17, ARLN, SGK1, PRDM1, RHOB, TRIB1, CALHM1, CCR1, SAMD9L, CD3E, STS, HPGD, UBE2H,
DCC, MAN1A1, B4GALT1, ATOSA, ITGAL, TRAV12-1, UBE2D3, CBR3, PECAM1, FAM117A, CALCOCO1, TRAF3IP3, BNIP3L, TMT1A, TP53INP1, RASSF5, CTSO, LGMN, SEPHS2, GLCCI1, STAT2, NDRG1, PTK2B, TENT5C, SPSB1,
IQGAP2, SEMA4A, GBP1, CGAS, IFIT2, IGKC, IL6ST, YPEL3, ABHD3, GPR107, LAMP2, TRBC2, CREB3L3, LILRB4, MTHFD2, ANKRA2, PMAIP1, ATP6V0A1, CYFIP2, TANC1, ID2, PPP1R3B, TXNDC11, BLCAP, SP4

Down-regulated or lower (250):
ADD2 AGBL4 AGPAT4 ALDH1B1 ANAPC1 ANKLE1 APBA2 ARHGAP31 ATIC ATP1A1 AXIN2 B4GALNT3 B4GALT2 BATF3 BIRC3 BYSL C17orf58 C1QBP CA2 CACNA2D3 CAD CARM1 CCDC86 CCND2 CCR4
CCR7 CCR8 CDC42EP1 CDCA7 CDK4 CENPV CEP83 CH507-9B2.5 CHAF1A CHAF1B CNPY3 CNTNAP5 COL4A2 COL5A1 CPNE5 CPNE7 CTPS1 CTSZ CYP27B1 DCTPP1 DENND11 DENND5A DGAT2 DHODH DNAAF5
DNAH8 DPH2 E2F5 EEF2KMT EIF3C EIF4G1 EIF5A ELMO1 ENDOD1 EPHB4 ERLIN1 FAM120C FAM161B FANCG FANK1 FARSB FBL FKBP11 FKBP4 FOXM1 FOXN4 FUS GART GEMIN5 GNA12
GOT2 GPATCH4 GPR161 GRWD1 HIRIP3 HMGCS1 HMGN5 HNRNPA1P21 HPDL HSFX2 ICAM1 IFRD2 IL12RB2 IL1R2 IL2RA IL9 IMP4 IPO4 IRF2BP2 IRF4 JAKMIP1 KCNC4 KCNJ2 KLHL23 KNOP1
LARS2 LHFPL6 LRATD2 LRIG3 LRP8 MAD2L1 MANEAL MARS2 MCM10 MCM2 MCM3 MCM4 MCM6 MCM7 METTL1 MIDEAS MIPEP MPDZ MRPL24 MRTO4 MSH6 MT-CO3 MTAP MTHFD1 MTHFD1L
MYBBP1A MYC NAF1 NARS2 NASP NFKB2 NFKBIA NHP2 NIM1K NLE1 NME1 NME4 NOLC1 NOP16 NOP2 NOP56 NPM3 NR2C2AP NTN4 NUB1 NUDC NXT1 OCA2 P2RX5 PA2G4
PASK PCLO PCP4 PES1 PFAS PHB1 PIK3CD PLCXD1 POLD2 POLR1G POLR3E PPP1R14B PPRC1 PRCC PRMT1 PRMT3 PTGR3 PTGS2 PTPN3 PTPRT PUS1 PYCR1 RAB29 RABEPK RAD51
RAD54L RAET1K RANBP1 RBM19 RCC1 RFC2 RMI2 RP11-315D16.2 RP11-392E22.9 RP11-408E5.4 RPIA RRP1 RRP1B RRS1 RSAD1 RUVBL1 SCFD2 SCLY SFT2D1 SHMT2 SIGMAR1 SLAMF6 SLC25A37 SLC27A2 SLC29A1
SLC35F3 SLC43A3 SLC5A6 SLC7A1 SLC9A7P1 SMC1A SMYD5 SNRPF SOX5 SOX9 SPRED2 SRM ST7 STOML2 TBC1D30 TCOF1 THBS4 TIMELESS TJP2 TLR5 TMEM109 TMEM177 TMEM231 TNFRSF10B TNFRSF19
TNFSF14 TOMM40 TOR3A TP53 TRAP1 TSPAN18 TSR1 TTC39C TUBA3C TWNK TXNDC17 UHRF1 ULBP2 UNG URB1 URB2 UTS2B VARS1 VCAM1 WARS1 WDR4 WDR77 XIRP1 XYLB ZNF521

Gene list: Analysis Batf3 Knockdown Tl-Om1 GSE140646 1
Study: GSE140646
